Set: PDPK1 knockdown 96h HA1E
Species: Homo sapiens
Database: Enrichr library L1000 Kinase and GPCR Perturbations
Set type: genes differentially expressed after knockdown, knockout, mutation or overexpression of the named gene
Resource: https://clue.io/

Up-regulated or higher (300):
ABO, ACKR5, ACTA2, ACVR1B, ADAM3A, ADAM8, ADAMTS8, ADGRB2, ADH7, ADRB1, AKAP5, AKAP6, AMBN, AMBP, ANKMY1, ANKRD26, ANKRD40CL, ANKS1B, AP4E1, APIP, APOA2, APOBR, ARFIP1, ARHGAP6, ARL4D,
ARSD, ATP2B3, BCAP29, BCAS4, BCL2L2, BIRC7, BSN, BTN2A3P, C5, C5AR2, CAMK2B, CAPN10, CCDC33, CCL27, CCN2, CCNO, CCR4, CD101, CD1D, CD55, CDH9, CFAP46, CHRNB4, CIRSR, CLEC16A,
CLMN, CLXN, CNTNAP3B, COLQ, COQ8A, CRACDL, CREM, CRIP1, CROCC, CSN1S1, CST4, CYP11A1, DDA1, DDO, DGKG, DKFZP434C153, DLGAP1, DLGAP4, DLK2, DLX4, DMC1, DNAH9, DNAI1, DNAJB6, DOCK3,
DOCK5, DOP1A, DPPA4, DSTYK, ECD, ECE1, EIF1AY, ELK4, ERC2-IT1, ERCC1, FAM13C, FAS, FCRL2, FGF20, FLJ11292, FLT1, FOXF1, FRMPD4, GABRA5, GABRG2, GDF9, GDPD5, GLT8D1, GLUD1, GNAO1,
GNG7, GP6, GPR50, GRIA3, GRIN2B, GRK6, GSTO1, GTPBP1, H2AC11, H3C6, HES2, HOXD9, HPCAL4, HS2ST1, HS3ST3B1, HTR2A, IFNA1, IFT140, IFT38, INHA, IQGAP1, IQSEC3, ISG20L2, ITGB1, KALRN,
KCNIP2, KCNJ4, KCNQ2, KDM5D, KNL1, LARP7, LCOR, LILRA1, LINC00588, LOC100130331, LOC100294145, LOC100507164, LOC257152, LOC284244, LOC441204, LOC57399, LPP, LRP1B, LRTM1, LYRM9, MAGEA10, MAGEB1, MAPK11, MAPK4, MARK4,
MCF2, MEF2A, MEP1B, MEPE, MGAT3, MICOS10P1, MLLT1, MTMR9, MYO7B, NAA40, NAG18, NCOA1, NDUFB7, NLRP3, NOS1AP, NR2C2, OCLM, OPN1SW, OR2B6, OR3A2, OR52A1, OR7A17, OSGIN2, P2RY6, PAK5,
PATJ, PAX1, PCCA, PCDHA2, PCDHGA8, PCDHGB6, PCNX2, PDE6D, PER3, PFDN4, PGAP6, PHYHIP, PICALM, PILRA, PIPOX, PKD2L2, PLA2R1, PLAAT2, POLDIP3, POM121L9P, PORCN, PPEF1, PPP1R3D, PREX2, PRKAG2,
PRKAR1B, PRKG1, PRKG2, PRND, PSG5, PTGS2, PTPN21, PTPRB, PTTG2, QTGAL, RAB40A, RAB40AL, RAB4B, RAD17, RAD50, RAP2B, RAPGEF4, RBP4, RGS12, RIMS2, RLBP1, RNF17, RNF31, RNF32, ROBO4,
RPL23AP7, RRAGB, RSF1, RTL8A, RUNX3, SATB2, SCN3B, SCN8A, SCN9A, SEPTIN4, SERGEF, SETX, SFI1, SFXN3, SIPA1L3, SLC12A4, SLC19A4P, SLC1A6, SLCO1A2, SMR3A, SPRY4, ST3GAL1, ST3GAL2, STK10, STXBP6,
SYF2, SYN2, TAC3, TAF6, TAF9, TAS2R4, TBC1D2, TBC1D29P, TBR1, TBX1, TBX10, TBX4, TCAF1, TECTA, TES, TMEM212, TNIP3, TNMD, TNNI3K, TP63, TRPC4, TRPC7, TRPV6, TSPO2, TSPY1,
TTLL1, TTLL5, TTTY2, UBE2O, USP34, VHL, VPS37C, VPS45, WASL, WDR91, WNT2B, ZBTB25, ZFYVE9, ZIC3, ZIC4, ZNF222, ZNF277, ZNF287, ZNF355P, ZNF442, ZNF492, ZNF536, ZNF576, ZNF768, ZPR1P1

Down-regulated or lower (300):
RDH16 NUDT7 TCF12 ATP2A1 NUP160 SCAMP3 FUT5 RELB MUC13 TMPRSS11E HAO2 TMEM208 RPL23A GINS3 VIM PHLDB1 ATP1B1 SF3B1 CPS1-IT1 CDC20 TAPT1 MTCH2 POLQ POU5F1P3 ITGAE
SLC25A3 ARFGAP2 PABPN1 PAK4 IGLV3-19 RPS3A HRH1 N4BP2L2-IT2 RSU1 STUB1 BMS1 TRBV10-2 PSMD13 CAPZB ERBB2 CHRNA5 PA2G4 VAV1 CARD10 SLC35B1 DDAH1 BNIP1 CSTF2 GBA3 CEACAM8
POLR2C TEX261 LMNA TPM3 SLC11A2 CLPX LEPROTL1 LOC399491 RPA4 POLR2L PCDHB11 ATP2C1 TAFAZZIN MLXIPL ASAP3 TOMM40 PRIM1 MTPAP GINS4 NCAPG2 FLJ11710 ATF5 MT1G CACNA1B RET
MAL CDKN2B ACAP1 CFAP410 NME1 ATP5MC3 ANP32CP YY2 DLAT LMAN1 GRB10 PRKACG ATP5F1B TRPM3 WDR18 COG4 HLCS CCNL2 LOC440434 PBOV1 GPR39 SLC30A5 DDX1 NUP88 MT2A
PLK4 AUNIP STK11 TRAF2 VANGL1 PCBD1 EMC9 ZNF24 IST1 MAP4K1 CDC25A COA1 TROAP SRSF4 ARHGEF10 CHRNB3 PWP1 SENP3 GNAT1 NUCKS1 FANCA SERPINA3 RARB DDX28 PRX
KDM4C GPR45 MTMR1 JTB MS4A5 RPS24 QPCTL TRAIP ZC3H7B HMGB3P1 MRM1 ZNF593 ITPR3 SHMT1 CCN1 VKORC1 KRT85 ZFP36L1 PHLPP2 SLC4A7 SEPHS1 PIN1 MPHOSPH10 TRADD FGF3
SLC24A1 SMO MUS81 STT3A MARK3 HJURP GOSR1 MTNR1B ABI3BP SLC67A2 NCAPH PTPN11 LAG3 GDAP1L1 TTI2 PATZ1 LAMA1 EIF4G2 LRRC41 NAA35 FAM110D BUB1 SELL CHAF1A MAGT1
PADI1 PIGO EEF1G NCAPD3 SSRP1 PLEKHM1 ADAMTSL4 UBE3A RPS10 SLC13A2 RPS12 TOP3A DBNDD1 DPH5 KAT7 RPLP0 APC2 RPS29 SCGB1D2 PELI2 RPL30 APBB1IP GNAT3 NSUN5 TBL1Y
GUCA1B ITSN2 CAMK2G SLC39A4 PIN1P1 PDCD1 INTS14 BIRC5 KLK12 APOM SCLY PLAU GP1BB POU6F1 PKN2 CHRD CRCP DKC1 BEND5 PYGL RBMX2 IGFBP3 GMEB1 NOCT STK38
ME1 GRHPR RPL7A RECQL5 RPL9 NFU1 PPIB EPHA5 IKZF4 WDR59 RPSA H1-1 DNM1 ALLC TPI1 TUBA4A LIG3 CCDC28B PFN1 IDH3B PPP2R5A GCGR GLMN FOXE3 HMGB1
SMYD5 SHH RGSL1 TSPAN15 ARMC9 PRPF38B RPS2 CCL22 NGDN AMACR PLOD3 EXOSC2 KCNAB3 AMN KCNC2 TSR1 ZPR1 GPR31 RFWD3 IPO4 HINT1 ARAP2 CDK13 RPS13 NUDCD3
DTYMK UBE2N KPNA3 ATAD3A POU5F1B NDE1 KCNH1 CABP5 P4HA2 CALY PAX9 SLC27A2 AP5Z1 TMEM267 ATP5F1C UBXN4 SHMT2 MIOS RPS16 SBNO1 DPH2 NCLN CNPY2 RNF126P1 ESR2
